CHEMBL1597046
Homo sapiens, Harmonizome dataset DeepCoverMOA Drug Mechanisms of Action

Link: https://pubchem.ncbi.nlm.nih.gov/compound/4252621
Set type: drug perturbation
Association: gene-small molecule associations by differential expression of gene following small molecule perturbation
Measurement: protein expression by mass spectrometry

High expression (100):
- FAT4 (FAT atypical cadherin 4)
- HPS4 (HPS4 biogenesis of lysosomal organelles complex 3 subunit 2)
- DPY19L2 (dpy-19 like 2)
- ZNF35 (zinc finger protein 35)
- PGGHG (protein-glucosylgalactosylhydroxylysine glucosidase)
- FTL (ferritin light chain)
- FAM89A (family with sequence similarity 89 member A)
- POLR1H (RNA polymerase I subunit H)
- CTDSP1 (CTD small phosphatase 1)
- FBXW2 (F-box and WD repeat domain containing 2)
- GMCL1 (germ cell-less 1, spermatogenesis associated)
- IL17RB (interleukin 17 receptor B)
- NBPF20 (NBPF member 20)
- ULBP1 (UL16 binding protein 1)
- PITX1 (paired like homeodomain 1)
- GJB3 (gap junction protein beta 3)
- CYP4F11 (cytochrome P450 family 4 subfamily F member 11)
- SPIN2B (spindlin family member 2B)
- PPT2 (palmitoyl-protein thioesterase 2)
- PLEKHH1 (pleckstrin homology, MyTH4 and FERM domain containing H1)
- OSBPL1A (oxysterol binding protein like 1A)
- ZNF320 (zinc finger protein 320)
- SPIRE1 (spire type actin nucleation factor 1)
- RPGR (retinitis pigmentosa GTPase regulator)
- LYST (lysosomal trafficking regulator)
- VAMP4 (vesicle associated membrane protein 4)
- SNX24 (sorting nexin 24)
- RGL2 (ral guanine nucleotide dissociation stimulator like 2)
- PTTG1IP (PTTG1 interacting protein)
- TNFRSF21 (TNF receptor superfamily member 21)
- KPTN (kaptin, actin binding protein)
- NFE2L2 (NFE2 like bZIP transcription factor 2)
- KCNAB1 (potassium voltage-gated channel subfamily A regulatory beta subunit 1)
- R3HDM4 (R3H domain containing 4)
- NEIL1 (nei like DNA glycosylase 1)
- METAP1D (methionyl aminopeptidase type 1D, mitochondrial)
- MIEF1 (mitochondrial elongation factor 1)
- ZNF7 (zinc finger protein 7)
- ZNF446 (zinc finger protein 446)
- ZNF107 (zinc finger protein 107)
- AARS1 (alanyl-tRNA synthetase 1)
- BSN (bassoon presynaptic cytomatrix protein)
- SCAND1 (SCAN domain containing 1)
- STK40 (serine/threonine kinase 40)
- SNRPF (small nuclear ribonucleoprotein polypeptide F)
- KDM4D (lysine demethylase 4D)
- KCTD17 (potassium channel tetramerization domain containing 17)
- PET100 (PET100 cytochrome c oxidase chaperone)
- MED30 (mediator complex subunit 30)
- MVB12B (multivesicular body subunit 12B)
- NFYB (nuclear transcription factor Y subunit beta)
- RASSF5 (Ras association domain family member 5)
- AKR1C3 (aldo-keto reductase family 1 member C3)
- EPDR1 (ependymin related 1)
- CCDC167 (coiled-coil domain containing 167)
- OGFOD2 (2-oxoglutarate and iron dependent oxygenase domain containing 2)
- E2F1 (E2F transcription factor 1)
- MYO9A (myosin IXA)
- SUCO (SUN domain containing ossification factor)
- DCLRE1A (DNA cross-link repair 1A)
- FRMPD1 (FERM and PDZ domain containing 1)
- MTRES1 (mitochondrial transcription rescue factor 1)
- IFT52 (intraflagellar transport 52)
- HACD1 (3-hydroxyacyl-CoA dehydratase 1)
- BAK1 (BCL2 antagonist/killer 1)
- MED12L (mediator complex subunit 12L)
- PPP1R15B (protein phosphatase 1 regulatory subunit 15B)
- ZSCAN31 (zinc finger and SCAN domain containing 31)
- PLEKHJ1 (pleckstrin homology domain containing J1)
- CARD19 (caspase recruitment domain family member 19)
- ASB13 (ankyrin repeat and SOCS box containing 13)
- ZNF692 (zinc finger protein 692)
- SATB2 (SATB homeobox 2)
- CORO2A (coronin 2A)
- SELENOK (selenoprotein K)
- FKBP14 (FKBP prolyl isomerase 14)
- KCTD12 (potassium channel tetramerization domain containing 12)
- BOK (BCL2 family apoptosis regulator BOK)
- TCF19 (transcription factor 19)
- TSPAN4 (tetraspanin 4)
- MFSD6 (major facilitator superfamily domain containing 6)
- TRIM44 (TRIM family member 44)
- CEPT1 (choline/ethanolamine phosphotransferase 1)
- ZNF581 (zinc finger protein 581)
- DPF1 (double PHD fingers 1)
- CRY2 (cryptochrome circadian regulator 2)
- PRKCH (protein kinase C eta)
- RALGAPA2 (Ral GTPase activating protein catalytic subunit alpha 2)
- CRYBG2 (crystallin beta-gamma domain containing 2)
- HMOX1 (heme oxygenase 1)
- PSMD4 (proteasome 26S subunit ubiquitin receptor, non-ATPase 4)
- PNKD (PNKD metallo-beta-lactamase domain containing)
- AMN1 (antagonist of mitotic exit network 1 homolog)
- LRIG2 (leucine rich repeats and immunoglobulin like domains 2)
- METTL8 (methyltransferase 8, tRNA N3-cytidine)
- KDELR2 (KDEL endoplasmic reticulum protein retention receptor 2)
- MYH7B (myosin heavy chain 7B)
- MSRB2 (methionine sulfoxide reductase B2)
- HMCN1 (hemicentin 1)
- MRPS14 (mitochondrial ribosomal protein S14)

Low expression (100):
- NOL12 (nucleolar protein 12)
- NAV2 (neuron navigator 2)
- KLHL23 (kelch like family member 23)
- COL17A1 (collagen type XVII alpha 1 chain)
- NUDT18 (nudix hydrolase 18)
- SELENOW (selenoprotein W)
- MT1X (metallothionein 1X)
- POLQ (DNA polymerase theta)
- AMOTL1 (angiomotin like 1)
- SERF2 (small EDRK-rich factor 2)
- TMEM94 (transmembrane protein 94)
- DUSP11 (dual specificity phosphatase 11)
- PLXNA3 (plexin A3)
- CCDC112 (coiled-coil domain containing 112)
- SULF2 (sulfatase 2)
- CCDC102A (coiled-coil domain containing 102A)
- CACNA1E (calcium voltage-gated channel subunit alpha1 E)
- GK5 (glycerol kinase 5)
- LRRC58 (leucine rich repeat containing 58)
- SAXO6 (stabilizer of axonemal microtubules 6)
- KMT2B (lysine methyltransferase 2B)
- DNAJB2 (DnaJ heat shock protein family (Hsp40) member B2)
- C2orf72 (chromosome 2 open reading frame 72)
- ZBTB45 (zinc finger and BTB domain containing 45)
- PARP8 (poly(ADP-ribose) polymerase family member 8)
- DESI2 (desumoylating isopeptidase 2)
- TNFRSF10D (TNF receptor superfamily member 10d)
- RITA1 (RBPJ interacting and tubulin associated 1)
- TUBAL3 (tubulin alpha like 3)
- ZNF367 (zinc finger protein 367)
- SDR16C5 (short chain dehydrogenase/reductase family 16C member 5)
- CENPP (centromere protein P)
- B3GNT3 (UDP-GlcNAc:betaGal beta-1,3-N-acetylglucosaminyltransferase 3)
- TEX15 (testis expressed 15, meiosis and synapsis associated)
- CLIC3 (CLIC family member 3)
- TMBIM6 (transmembrane BAX inhibitor motif containing 6)
- PCDHGA10 (protocadherin gamma subfamily A, 10)
- PML (PML nuclear body scaffold)
- NEK3 (NIMA related kinase 3)
- RNFT2 (ring finger protein, transmembrane 2)
- ARHGEF4 (Rho guanine nucleotide exchange factor 4)
- TRANK1 (tetratricopeptide repeat and ankyrin repeat containing 1)
- PCGF3 (polycomb group ring finger 3)
- RFXAP (regulatory factor X associated protein)
- MYBPC1 (myosin binding protein C1)
- ZNF653 (zinc finger protein 653)
- ERBB3 (erb-b2 receptor tyrosine kinase 3)
- WNK2 (WNK lysine deficient protein kinase 2)
- RAB33B (RAB33B, member RAS oncogene family)
- TSPAN31 (tetraspanin 31)
- LSM10 (LSM10, U7 small nuclear RNA associated)
- FANCL (FA complementation group L)
- ASAP3 (ArfGAP with SH3 domain, ankyrin repeat and PH domain 3)
- NCAM1 (neural cell adhesion molecule 1)
- SGSH (N-sulfoglucosamine sulfohydrolase)
- GLMP (glycosylated lysosomal membrane protein)
- IFT88 (intraflagellar transport 88)
- MACIR (macrophage immunometabolism regulator)
- RCAN3 (regulator of calcineurin 3)
- PGK2 (phosphoglycerate kinase 2)
- SLC35B1 (solute carrier family 35 member B1)
- KLHL25 (kelch like family member 25)
- LRP12 (LDL receptor related protein 12)
- CBR3 (carbonyl reductase 3)
- MRPL57 (mitochondrial ribosomal protein L57)
- MRPS33 (mitochondrial ribosomal protein S33)
- ZNF823 (zinc finger protein 823)
- FN1 (fibronectin 1)
- PCNX1 (pecanex 1)
- PBLD (phenazine biosynthesis like protein domain containing)
- DMD (dystrophin)
- BACH2 (BACH transcriptional regulator 2)
- LGALSL (galectin like)
- SGSM3 (small G protein signaling modulator 3)
- BORCS6 (BLOC-1 related complex subunit 6)
- GORAB (golgin, RAB6 interacting)
- CCDC158 (coiled-coil domain containing 158)
- SNCA (synuclein alpha)
- MAF1 (MAF1 negative regulator of RNA polymerase III)
- ZDHHC2 (zDHHC palmitoyltransferase 2)
- ZNF189 (zinc finger protein 189)
- MVK (mevalonate kinase)
- MT1L (metallothionein 1L (pseudogene))
- PIP4P2 (phosphatidylinositol-4,5-bisphosphate 4-phosphatase 2)
- ENO1 (enolase 1)
- MCTP2 (multiple C2 and transmembrane domain containing 2)
- ARSK (arylsulfatase family member K)
- ADGRF1 (adhesion G protein-coupled receptor F1)
- PRMT2IP (PRMT2 interacting protein)
- MIPOL1 (mirror-image polydactyly 1)
- CCDC150 (coiled-coil domain containing 150)
- CFAP58 (cilia and flagella associated protein 58)
- PPP1R2B (PPP1R2 family member B)
- RNASET2 (ribonuclease T2)
- EVL (Enah/Vasp-like)
- DTX2 (deltex E3 ubiquitin ligase 2)
- MLXIPL (MLX interacting protein like)
- MEAF6 (MYST/Esa1 associated factor 6)
- CD320 (CD320 molecule)
- ATP2C2 (ATPase secretory pathway Ca2+ transporting 2)
